GSE48812 3 V 1 SULFORAPHANE HUMAN
Homo sapiens, Enrichr library RummaGEO DrugPerturbations 2025

Study: GSE48812
Set type: genes differentially expressed after treatment with a drug or compound
Resource: https://rummageo.com/

Up-regulated or higher (1514):
ABCA3 ABCD1 ABHD10 ABHD14A ABHD6 ABI2 ABI3BP ABLIM3 ACACB ACAD10 ACAP3 ACBD3 ACHE ACOX1 ACOX2 ACOXL ACP6 ACTR10 ACTR3B ACTRT3 ADAM11 ADAM12 ADAM19 ADAM22 ADAMTS15
ADAMTS16 ADAMTS20 ADAMTSL3 ADARB1 ADCK2 ADD2 ADGRB2 ADGRL1 ADO ADPRHL1 ADRA1B ADRA1D ADSL AFAP1 AGAP1 AGO2 AGPAT3 AGR2 AHSA1 AIF1L AIRIM AK1 AK5 AKAP1 AKAP12
ALDH1A3 ALDH3B1 ALDH5A1 ALG8 ALPP ANGPTL6 ANKLE2 ANKMY2 ANKRD1 ANKRD33B ANKRD40 ANKRD42 ANO8 ANOS1 ANTXR1 ANXA6 ANXA7 AP3M1 APBA2 APBB1 AQR ARHGAP28 ARHGAP31 ARHGEF7 ARIH2
ARL16 ARL6IP6 ARMCX5-GPRASP2 ARPP21 ARRB1 ARRDC2 ASAH2B ASAP1 ASB9 ASF1B ASRGL1 ASXL1 ATAD2 ATAD3A ATAD3B ATG14 ATG3 ATP1A3 ATP5PO ATP6V0A2 ATP6V0E2 ATP6V1C1 ATP8B2 ATP9A AURKA
AURKAIP1 AXIN2 AZIN1 B3GALNT1 B3GALT6 B4GALNT1 B4GALT3 B4GALT5 BACE1 BACE2 BAG2 BAG5 BAIAP3 BARD1 BAZ1B BBS9 BCL2L11 BDNF BHLHA15 BHLHE41 BIN1 BIRC5 BLTP3A BMP8B BNC2
BOD1 BRD1 BRI3BP BRIP1 BRSK1 BTC BTN2A1 BUB1 BUB1B BZW2 C12orf56 C12orf75 C13orf42 C1orf115 C1orf174 C1orf198 C1orf226 C1R C2CD2 C2CD2L C2CD3 C4orf46 C5 C5orf46 C8orf33
C8orf76 CABLES1 CABLES2 CACFD1 CACHD1 CACNA2D2 CACYBP CADPS2 CALB1 CALCOCO2 CALHM3 CALM1 CALU CAMK1 CAMK2G CAMKK2 CAPN5 CASP2 CBX1 CCDC136 CCDC150 CCDC196 CCDC6 CCDC69 CCDC86
CCN3 CCNB1 CCND1 CCNI CCNL2 CCNY CCT3 CCT6A CD302 CD320 CD55 CDC25A CDC25B CDC42EP4 CDC45 CDC6 CDCA3 CDCA5 CDCA7L CDCA8 CDH11 CDH19 CDH2 CDH6 CDK1
CDK11B CDK5 CDKN2C CDKN3 CENPA CENPI CENPL CENPM CENPO CEP104 CEP41 CEP85 CFH CFL2 CGAS CGREF1 CGRRF1 CHAF1B CHCHD1 CHCHD3 CHD1L CHDH CHKA CHML CHN1
CHPT1 CHRAC1 CHRDL1 CHRFAM7A CHRM3 CHRNA5 CHST10 CHST2 CHURC1-FNTB CIART CISD1 CKB CKS1B CLCF1 CLCN4 CLDN11 CLDN14 CLDN15 CLDN9 CLIC4 CLINT1 CLPB CMBL CMSS1 CNIH1
CNIH2 CNNM3 CNOT10 CNRIP1 CNTNAP1 CNTNAP2 COA1 COA7 COASY COG2 COIL COL13A1 COL2A1 COL5A1 COL5A2 COL6A1 COL6A2 COL6A3 COLGALT2 COMMD3-BMI1 COPA COQ8A COX16 COX19 COX20
CPE CPED1 CPLX2 CPNE1 CPNE2 CPNE7 CPQ CPSF1 CPSF7 CPT1C CPVL CPZ CRABP1 CREM CRY1 CS CSE1L CSNK2A2 CSTF1 CSTF2T CTHRC1 CTNNA3 CUL2 CUX1 CXCL5
CXCL6 CXCL8 CYB5A CYB5R5 CYCS CYFIP2 CYP27A1 DAGLA DARS2 DBF4B DCAF1 DCAF12L2 DCAF13 DCAF4 DCAF5 DCAF7 DCK DCLRE1B DCP1A DCTN4 DCUN1D2 DDAH1 DDHD1 DDX27 DDX39A
DDX56 DECR1 DEGS1 DENND2A DENND5A DENND5B DERL1 DESI2 DGKD DHDDS DHH DIABLO DIP2C DKC1 DKK1 DLG5 DLX1 DNAJA1 DNAJB1 DNAJB11 DNAJB6 DNAJC11 DNAJC22 DNAJC4 DNAJC9
DNM1 DNMT1 DNPEP DOCK10 DOCK4 DONSON DOP1B DPF3 DPP4 DPY19L2 DPYD DPYSL2 DPYSL3 DSCC1 DSEL DSN1 DTL DTYMK DUSP3 DUSP5 E2F1 E2F3 E2F6 E2F8 EAF1
ECD EDIL3 EEF1A2 EEF1E1 EEIG2 EEPD1 EFR3B EGF EIF1AD EIF2AK3 EIF2D EIF2S1 EIF3H EIF4A3 EIF4EBP2 EIF5 ELAVL2 ELOC ELOVL2 ELOVL5 EMID1 EMILIN2 EML1 EN1 EN2
ENDOV ENHO ENO2 ENPP1 ENPP4 ENY2 EPB41L1 EPB41L3 EPDR1 EPHA5 EPHB6 ERFE ERH ERICH5 ERRFI1 ERVK3-1 ESAM ESM1 ESPL1 ETV1 EVA1C EXD2 EXO1 EXOC6 EXOC8
EXOG EYA4 EZH2 FA2H FABP4 FABP5 FAF2 FAM107B FAM120C FAM131B FAM149B1 FAM171A1 FAM177A1 FAM194C FAM20C FAM216A FAM222A FAM43A FAR2 FARP2 FARSB FASTK FBN1 FBN2 FBP1
FBXL6 FBXO21 FBXO43 FBXO45 FBXO5 FBXO9 FBXW11 FCHO1 FDXACB1 FEM1C FEN1 FERMT2 FEZ2 FGF14 FGFR1 FGFR4 FICD FIP1L1 FKBP1A FLNC FLOT1 FLVCR1 FMN2 FMNL3 FOSL1
FOXL1 FOXM1 FOXRED1 FRMD3 FRMD6 FST FSTL1 FTCD FTSJ3 FUNDC2 FUT4 FUT8 FZD4 FZD8 GAB2 GABPB1 GABRP GALK1 GALM GALNT10 GALNT15 GALNT9 GAMT GBX2 GCH1
GCHFR GDAP1 GDF11 GDPD5 GET1 GFPT2 GGA3 GIGYF2 GIMAP1 GINS3 GJD3 GKN2 GLIPR2 GLYAT GNA12 GNPNAT1 GON7 GOSR2 GPAT4 GPATCH8 GPC4 GPC6 GPD1L GPHN GPHRA
GPR153 GPR156 GPR37 GPR4 GPRC5B GPRC5C GPX8 GRAMD1B GRB10 GREB1L GRID2 GRPR GSDMD GSTM2 GSTT1 GTF2H2 GTF3A GTPBP3 GTSE1 GUSB GZF1 H2AZ2 H3-3B HAPLN1 HAUS2
HAUS7 HAUS8 HERPUD1 HEY1 HHEX HHLA1 HID1 HIPK2 HIVEP3 HJURP HLCS HMGB2 HMGN1 HMGN2 HMOX1 HNRNPAB HNRNPF HOXA13 HOXB13 HOXC10 HOXC13 HOXC6 HOXC8 HPCAL1 HPGD
HPRT1 HS3ST5 HSD17B14 HSP90AB1 HSPA1B HSPA1L HSPA4 HSPA6 HSPA8 HSPA9 HSPD1 HSPE1 HTR2B HTR6 HYKK HYLS1 IBA57 ICMT ICOSLG ID1 ID2 IDH3B IFRD1 IGFBP4 IGFBP5
IL17RD IL18BP IL7R ILF2 ILF3 IMPA2 INAFM2 INHBB INSR INTS7 INTS8 IP6K1 IPO5 IQCJ IQGAP3 IQSEC1 ISG15 ISG20L2 ISOC2 ITGA1 ITGA2B ITGB2 ITGBL1 ITPR1 IVD
JADE1 JCAD JMJD6 JRK KANK2 KANSL1 KANTR KAT6B KATNAL2 KAZALD1 KBTBD11 KCNB1 KCNG3 KCNJ12 KCNMA1 KCTD2 KCTD6 KCTD7 KDELR2 KDELR3 KDM2B KDR KHDRBS3 KHK KIAA1549
KIAA1549L KIF18B KIF2C KIF4A KIF5C KIFC1 KLF10 KLHDC2 KLHL15 KLHL18 KLHL20 KLHL23 KNSTRN KPNA2 KPNB1 KRI1 KRT80 KRT81 KRT83 KRT85 KRTAP1-5 L3HYPDH LAMA4 LAMC3 LANCL2
LAPTM4B LAS1L LCLAT1 LCN2 LDLR LDLRAD3 LETMD1 LHX2 LIF LIMD1 LIN9 LINGO2 LMAN2L LMF1 LMNB1 LMO7 LNP1 LONP1 LONRF3 LOXL1 LPAR1 LPCAT1 LPIN2 LRCH2 LRR1
LRRC14 LRRC15 LRRC20 LRRC38 LRRC59 LRRC8B LRRC8E LRRK1 LSG1 LSM11 LSM12 LSM3 LSM5 LTBP1 MACIR MAGT1 MAL2 MALSU1 MAMLD1 MAN1A1 MANEAL MANF MAP1B MAP2K6 MAP3K14
MAP4K2 MAPK1IP1L MAPK8IP1 MAPKAPK5 MAPT MARCKSL1 MATN2 MAX MB21D2 MCM3 MCM3AP MCM4 MCM6 MCM7 MCM8 MCOLN1 MCOLN2 MDK MECP2 MED19 MED30 MED6 MEGF6 MERTK METTL13
METTL2A METTL4 MEX3A MGAT5B MICB MIMS1 MIMS2 MIS18A MIX23 MKI67 MKKS MKRN2 MKX MLEC MLH1 MLPH MOCS2 MOK MOXD1 MPP2 MPRIP MRAS MRPL11 MRPL13 MRPL20
MRPL21 MRPL49 MRPL55 MRPS16 MRPS17 MRPS23 MRPS25 MRPS30 MRPS33 MRPS5 MRTO4 MSANTD2 MSH2 MSH6 MSMP MTARC1 MTARC2 MTCL1 MTCL2 MTDH MTERF3 MTG2 MTHFD1 MTHFD2 MTMR12
MTMR4 MYBL2 MYEOV MYH14 MYH15 MYL9 MYLK MYO7B MYPN NAA50 NAGA NALCN NALF1 NANP NAV2 NBEA NBPF1 NBPF26 NBPF3 NCAPD3 NCAPG2 NCAPH NCBP2 NCOA5 NDC1
NDST2 NDUFAB1 NDUFAF6 NEBL NEFL NEGR1 NES NEU3 NFASC NFE2L3 NFYA NGEF NGLY1 NHERF2 NIPA1 NIPSNAP2 NME1 NMNAT2 NMU NNMT NOL11 NOL9 NOP16 NOP56 NOPCHAP1
NOX5 NPAS2 NPEPPS NPHP4 NPRL2 NPTXR NPY1R NR2F1 NR4A1 NR4A3 NRBF2 NREP NRF1 NRGN NRP1 NRSN2 NSF NSUN2 NT5M NTSR1 NUCKS1 NUP153 NUP155 NUP205 NUP210
NUP85 NUSAP1 NXF1 NXT1 OAS3 OCRL ONECUT3 OPLAH OR2M3 OR2W3 OR52E4 OR8G5 ORAI2 ORC6 OSBP2 OSBPL1A OSR1 OTULIN OTULINL OXNAD1 OXTR P2RY2 P4HA1 P4HTM PABIR2
PABPC1 PAICS PAIP2B PALM PALM3 PALS1 PAPSS2 PARP1 PARPBP PAX6 PAXX PCBD1 PCDH18 PCDH20 PCDHA12 PCDHA3 PCDHA5 PCDHA8 PCDHAC1 PCDHGB5 PCLAF PCNT PCOLCE2 PDE12 PDE1C
PDE6D PDE8A PDGFD PDHA1 PDIA5 PDIA6 PDK2 PDZD2 PEAK1 PEG10 PFDN5 PFKFB2 PGBD1 PHACTR3 PHB1 PHF13 PHF8 PHLPP2 PHOSPHO1 PHYH PI3 PIGC PIGH PIGP PIKFYVE
PIP4K2A PKIA PKIB PKN1 PLAAT3 PLCE1 PLCH1 PLCL2 PLD6 PLEKHA6 PLIN4 PLPP3 PLPP4 PLPPR2 PLSCR4 PLXNA4 PM20D1 PNMA1 PNO1 POC1A PODXL POFUT1 POGK POGLUT3 POGZ
POLA1 POLD3 POLE2 POLR1B POLR1D POLR2K POLR3A POLR3C POLR3K POMGNT2 POU2F1 PPA1 PPARG PPARGC1B PPFIA3 PPID PPIF PPM1D PPM1H PPME1 PPP1CC PPP1R15B PPP1R16A PPP1R1B PPP1R3F
PPP1R9A PPP2R3C PPP2R5E PPP3CB PRC1 PRCP PRDX5 PRKCA PRKDC PRPF3 PRPF31 PRPS1L1 PRR11 PRRC1 PRRC2C PRRT3 PRSS3 PRSS35 PSAPL1 PSEN1 PSEN2 PSMA3 PSMC3IP PSMC5 PSMG2
PSPC1 PSPN PTCH2 PTDSS1 PTGER2 PTGES3 PTGIS PTN PTP4A2 PTPRH PTPRJ PTPRM PTPRS PTRH2 PUF60 PUS1 PUS3 PUS7 PUSL1 PXMP2 PYCR1 PYDC1 QTRT1 QTRT2 RABGEF1
RACGAP1 RAD18 RAD21 RAD51C RAD54B RAD54L RAD9A RADIL RAMP1 RAN RASSF1 RBBP4 RBBP5 RBL1 RBM12 RBM14-RBM4 RBM15 RBM23 RBMX RBP4 RBPMS2 RBSN RECQL4 RELN REPS1
RER1 RFC2 RFC3 RFC5 RGS2 RGS7BP RHEB RHEBL1 RHOBTB3 RHOF RIMKLA RIOX1 RNASE3 RNASE7 RNASEH1 RNASEH2B RNASEH2C RNF114 RNF130 RNF144A RNF182 RNF216 RNF34 RORA RPE65
RPIA RPL26L1 RPN2 RPP40 RPRD2 RPS24 RPS6KA5 RPS6KA6 RPS6KL1 RPUSD4 RRAD RRAGB RRM1 RRM2 RRP15 RRP1B RRP9 RRS1 RTF1 RTKN2 RTN3 RTRAF RUMY1 RUMY3 S100A4
SACK1D SAMD10 SAMD4A SAMD8 SAMHD1 SAPCD2 SAR1A SART3 SCAMP5 SCARA5 SCCPDH SCML2 SCN1B SCN8A SCNN1D SCRT1 SDC2 SDE2 SDHAF2 SDHD SEC24C SECTM1 SEH1L SELENOK SENP1
SENP5 SEPTIN6 SERP1 SERPINB7 SERTAD2 SETD3 SFMBT1 SFMBT2 SFPQ SGCD SGO1 SGSH SH3BP5L SH3GL2 SH3RF3 SHCBP1 SHISA3 SIAH2 SIDT1 SIM2 SIPA1L1 SIRT1 SIX1 SIX2 SIX4
SKA3 SKI SLBP SLC12A7 SLC19A1 SLC1A1 SLC22A17 SLC22A31 SLC23A1 SLC25A15 SLC25A16 SLC25A19 SLC25A21 SLC25A32 SLC25A44 SLC29A1 SLC29A4 SLC35B1 SLC35B4 SLC35E2B SLC35F2 SLC35F3 SLC36A4 SLC37A4 SLC39A14
SLC39A9 SLC41A1 SLC43A1 SLC4A11 SLC5A3 SLCO1B3 SLCO4A1 SLFN11 SLIT2 SLITRK4 SLITRK5 SMARCA1 SMC1A SMG8 SMKR1 SNAP47 SNAPC1 SND1 SNORC SNTA1 SNTB1 SOAT1 SOCS5 SOD1 SORCS2
SOS1 SP5 SPAG5 SPATA13 SPATA20 SPC25 SPCS2 SPECC1L SPINDOC SPINK13 SPIRE1 SPIRE2 SPOCK3 SPOP SPRING1 SPTLC3 SPTSSB SRD5A3 SRGAP1 SRGN SRP68 SRPRA SRSF1 SRSF2 SRSF3
SRSF7 SSPN SSRP1 SSTR5 SSU72 ST3GAL1 ST6GAL2 STARD10 STARD9 STC2 STEEP1 STIL STIP1 STK35 STK38 STS STX1A STX2 STYX SUMO2 SUPT4H1 SUPV3L1 SUSD2 SYBU SYN3
SYNGR2 SYNJ2 SYNM SYT12 SYT14 SYT16 TACC1 TACR1 TAF4 TATDN2 TBCCD1 TBCD TBL1X TBX1 TBX2 TBXA2R TBXAS1 TCEA3 TCF15 TCF19 TCFL5 TEAD2 TEAD4 TENT4A TEX2
TFAM TFB2M TFDP1 TFF1 TFF2 TGFB2 TGFB3 TGFBR3 THAP12 THEM6 TICRR TIMCC TIMELESS TIMM10 TIMM21 TIMM23B TIMM44 TIMM8A TIMM9 TIMP2 TK1 TLCD4 TLL1 TMED7-TICAM2 TMED8
TMEM101 TMEM106C TMEM109 TMEM158 TMEM170B TMEM184A TMEM185B TMEM200C TMEM201 TMEM209 TMEM254 TMEM39A TMEM45B TMEM50B TMEM59L TMEM64 TMEM65 TMEM70 TMEM97 TMPO TMPRSS4 TMT1B TMTC1 TMTC2 TMX1
TMX2 TMX4 TNFRSF11A TNFSF12 TNNI3 TNNT1 TNPO2 TNPO3 TNS3 TNXB TOE1 TOMM70 TONSL TOP1MT TOP3A TOR3A TOX4 TP53BP1 TPD52 TPD52L2 TPX2 TRAF3 TRAIP TRAM1 TRHDE
TRIM58 TRIM69 TRIM9 TRIO TRIP13 TRMT61A TRMU TROAP TRPM2 TRPV4 TSHZ1 TSLIG3A TSPAN15 TSPAN2 TSPAN33 TSPAN8 TSPYL2 TSPYL5 TTC27 TTC28 TTC7B TTL TTYH2 TUBGCP4 TXNRD1
TYK2 TYMS TYRO3 TYW1 UBB UBE2C UBE2D4 UBE2J2 UBE2QL1 UBE2Z UBE3C UBIAD1 UBP1 UBR7 UBTD2 UBTF UCP2 UGT8 UHRF1 ULBP3 UNC119B UNC13D UNG URB2 USP13
USP36 USP54 UTP20 VASH1 VCF2 VCL VDAC2 VEPH1 VIM VKORC1L1 VMA21 VSIG10 VSIG2 VTI1B WASHC2A WDCP WDHD1 WDR17 WDR20 WDR62 WDR76 WDR82 WEE1 WFIKKN1 WHRN
WNK4 WNT10B WNT7B WNT9A WSCD1 WT1 WWC3 XBP1 XYLB YIPF6 YRDC YTHDF1 YY1 ZBED3 ZBTB18 ZBTB2 ZBTB40 ZC3HC1 ZCCHC24 ZFAND2A ZFAND4 ZFHX4 ZFTA ZFTRAF1 ZFYVE26
ZNF107 ZNF124 ZNF16 ZNF175 ZNF185 ZNF212 ZNF217 ZNF248 ZNF250 ZNF26 ZNF275 ZNF3 ZNF317 ZNF329 ZNF35 ZNF367 ZNF398 ZNF469 ZNF473 ZNF496 ZNF530 ZNF584 ZNF586 ZNF623 ZNF627
ZNF664 ZNF672 ZNF678 ZNF696 ZNF699 ZNF7 ZNF778 ZNF782 ZNF804A ZNF814 ZNF862 ZPR1 ZSCAN22 ZWINT

Down-regulated or lower (559):
DAZAP2, AKR1B1, FOXO3, NRP2, PLK3, ANXA4, NUDT9, LAMA1, SNX33, NR1D1, PHLDA1, KCNK6, RPL17-C18orf32, CDKN2B, CCDC80, FZD7, ADH5, MSMO1, COL27A1, DENND2D, CHST15, DGKA, UCN2, LRRC1, PPL,
SERPINB8, FAM110C, SH2D5, TMCC3, TNS4, MKNK1, MAOA, IL6R, SH3RF2, CRYBG2, TLCD3A, ATOSB, MIEF2, TMEM40, PTPRE, LRIG3, RASSF3, CRYBG1, RGS3, SQLE, CELSR2, LAMC1, TOB1, TPD52L1, SERPINE2,
COL8A1, SEMA4A, TM7SF3, TBC1D7, STAT6, HOMER2, TBC1D2, SLC9B2, MYO1D, GMPR2, KLK11, SLC20A2, ZC3H12A, LRIG1, MFSD2A, TMBIM1, CD44, MOB3B, KCNJ15, SQOR, CLDN7, FOXP1, TXNDC17, DSCAM, YBX3,
ITGA5, RPP25L, MEST, GPR87, MMRN2, DDB2, MYO5B, MFSD6, IRF6, CAP1, WNT5B, CHEK2, RPL9, CORO2A, SLC16A5, SHROOM3, GRB14, SEL1L3, FAM120B, SEC31A, SLC14A1, KDM5D, LPXN, TENM2, MICAL1,
AFAP1L2, PNKD, ASAP2, HOXD1, S100A14, SYNE3, TP53, UQCRC2, WLS, F11R, UBAP1, TFCP2L1, LGALS8, TRIP6, RPS3A, GSN, GM2A, RAB11A, HAPSTR1, ABHD4, RFFL, DUSP6, AKR1C3, KRT17, LPCAT2,
KANK1, GCLC, ATXN1, FLOT2, AKR1B10, CTDSPL, MEAK7, TMEM265, ESRP2, DUSP11, PTPN3, GPR107, TBL1Y, CTNNB1, FDFT1, RSPH3, KRT15, TNFRSF19, STAM, SACK1A, KRT18, ADAMTS1, CA10, CDPF1, CLMN,
RAP1GDS1, CARD16, TGFA, SALL3, DUOX1, TEP1, ANXA8L1, FAT2, ERP44, TPM4, DDIT4, EIF2B2, ITM2B, RAPGEF3, RGS12, POLH, ITPKC, KLF7, NHSL1, STK17A, GJA1, KLF8, ATP1B3, PHF24, MAP3K7CL,
GSR, FXYD3, SPINT1, PITRM1, NIT1, EPHA1, LAMB3, C1RL, BTG1, ZFP36L2, REPS1, IRF2BP2, LITAF, BBS2, STAMBP, RNASEL, FGFBP1, TRAF3IP2, ZMYND8, EIF3D, UBE2H, STX6, SERPINB2, TMPRSS11E, PLCH2,
DNMBP, CCNI, OAT, MYO10, EIF3L, PTHLH, PPARA, RBMS2, B4GALT1, GSDME, C6orf132, LDHB, LTBP3, ARHGAP40, TMEM50A, PRXL2A, SLC18B1, HAS3, MXRA5, SCN4B, TSPAN1, CTBP2, SOD2, KRT76, BLACAT1,
SCNN1A, PLK2, AHNAK2, SH3TC2, FAF1, NRG1, CNTN3, TM4SF1, CD9, NLGN4X, RELL2, SPATA18, ARHGAP25, SPINK6, ABLIM1, GIMAP8, FOLR3, IGF2, MAST4, ATP5F1C, FAT1, HMCES, LZTS1, STOM, MMS19,
MYL12B, COL4A6, PLEKHG1, KIAA0040, CA12, COL16A1, RFX5, KDM5B, TNFAIP3, RAB29, PNRC1, MORF4L1, ABI1, RNF144B, NPTN, AFDN, PXMP4, IGF1R, ALDH1A1, SLC38A1, LDB2, TRAF4, ANKRA2, TPBG, OSTF1,
ATP6V1G1, CHRNB1, ETFA, IDH1, GRHL2, SASH1, UPK1B, CDHR1, AHNAK, ALDH3A2, EPB41L4A, FUT3, VWA5A, ETV6, KLK8, AP2B1, PIAS3, NBEAL2, FLRT2, EFL1, XPR1, CD82, UBN1, ERMP1, RAB38,
CXXC1, SVIL, CAV1, SAA2, HADHB, CAPNS2, IL1B, ATP6V1H, KIF13A, SERPINB13, NR0B1, CLSTN1, BTG2, LYN, BTN3A3, WDFY2, TPM1, ABAT, TCP11L1, SACK1F, ERLIN2, XKR6, DCTN5, STK24, MYH10,
RFTN1, APOL2, NEIL1, DGLUCY, RAB31, NAPRT, FKBP15, OPTN, PBX2, ENC1, ATP6V0A1, GDE1, PKP2, PRDX1, PCDH1, COL7A1, ARHGEF3, ARHGEF40, KRT31, LMBRD1, RPS4Y1, NDN, LAMA4, CASP4, SHC1,
MAT2B, GLRX3, TDRP, VSNL1, PLEKHA2, NTM, TANC1, LAMC2, CLASP1, SERPINB5, LIMK2, GLG1, ALDH6A1, ZNF502, FRK, COL22A1, SLFN12, IFNGR1, EEF1A1, COA6, C22orf23, LGALS9C, BNIP3, TRIM16, ERC1,
PPP1R14C, TANC2, HES2, SHROOM2, DUSP14, FBXL5, EGFR, CCND2, ABCB6, NLRP1, TRAK1, PLXNA2, ARPC2, BNC1, TSG101, NYNRIN, C1orf116, WNT5A, IRX3, CTSL, EFEMP1, DNAAF9, MAP10, GRID1, TUBB6,
FZD10, ZBED2, LHX1, TGFBR2, PTK2B, IL4R, CD24, XG, FHIP1A, LIPG, AFF1, NDFIP2, SNAI2, ABRACL, LDAH, GNAL, DTX4, CTSB, VLDLR, RRAGA, PIGG, MARCKS, TXN2, PALLD, PERP,
YBX2, ATP10D, YPEL5, MPZL3, IL36R, ADGRF4, GRHL3, NANOS1, MICALL1, SRFBP1, ANO6, DSE, KRT6A, TFPI2, PTGR1, LDAF1, AKR1C1, GALNT14, PRSS21, PKN1, IRX5, GPX3, SETBP1, EGFLAM, ARL4C,
CYYR1, LUZP1, COL17A1, PRPF38B, TACSTD2, PPP1R7, KLF6, ZHX2, LONP1, ITFG1, SOAT2, FKBP5, BDKRB2, DSPP, PCDH7, KRABD1, GADD45A, MPZL2, KRT8, SCD, SOX4, MAPK13, IRS2, QPCT, TOR1AIP1,
ATRN, DMD, NIBAN1, TJP2, ZMYM3, GPX7, XPNPEP1, FGF11, CARD6, RNF227, SEPTIN8, GRK3, HEG1, MAMDC2, GLMN, ANXA2, CTNNA1, CALCOCO1, NT5E, PLGRKT, AVPI1, KIAA1217, CDC50B, BIN3, HMGCS1,
TIMP3, TRIM29, EFNA1, BHLHE40, NIPAL3, PGAP4, HKDC1, HOXD9, CPA4, SPRR2D, IGSF3, SSH2, PTGFRN, SACK1G, FZR1, IL1RN, MCC, ZFAND6, MARF1, CEACAM1, EXT2, TSPAN7, KREMEN1, SPRR2A, C1orf21,
NQO1, MANSC1, TUSC3, KCNB2, ENTPD7, CFAP251, RAB11FIP1, TSPAN14, SLCO3A1, BECN1, LOC102724560, NBR1, PLXNB1, THSD4, WDR91, AREG, EIF4B, SERINC5, VPS53, CDH15, PRPSAP2, TP53I3, SH3PXD2A, DOK7, AP1M2,
TP53INP1, MYO1E, DENND2B, GLUL, TNFRSF10B, AMOTL1, ARMCX2, SERPINE1, HOXD10
